Rucaparib (phosphate)_A-172
Homo sapiens, Harmonizome dataset Tahoe Therapeutics Tahoe 100M Perturbation Atlas

Rucaparib (phosphate) perturbation in A-172 cell line (Tahoe Therapeutics)

Set type: drug perturbation
Association: gene-drug perturbation associations by differential expression of gene following drug perturbation
Measurement: gene expression by RNA-seq

Increased expression (100):
SPARC, SERPINE1, DCBLD2, ABCA1, AKAP12, TRIO, CD44, KCNMA1, NAV1, FBN1, FNDC3B, PODXL, FLNB, SPTBN1, FTH1, LOXL2, RUNX1, SEPTIN9, ELL2, AHNAK, ATP13A3, IGFBP3, KLF7, AKT3, DST,
UAP1, SBF2, VEGFA, PLAT, GPC6, DLG1, BHLHE40, MYH9, NDRG1, EIF4G2, NAV2, COL8A1, DPYSL3, GLS2, TPM3, PPFIBP1, RTN4, TNIP1, FLNA, NHS, ARRDC3, AUTS2, NFE2L1, FNIP1, HLA-A,
ADAR, THBS2, CD109, SLC22A23, SLC6A6, PALM2AKAP2, OGA, SETD5, TNFRSF10B, CRIM1, HUWE1, COL5A2, ZNF292, YWHAQ, MYOF, C1D, BNIP3L, CLU, SOD2, P4HA1, DPYSL2, COL1A2, SERPINE2, ANKRD36, HNRNPA2B1,
ANXA2, NCOR2, IQGAP1, SP3, MSN, TANC2, VPS13C, ADAM17, HELZ, PSD3, RAI14, HIVEP2, FRMD5, COL3A1, MB21D2, APP, SRRM2, LPP, PRELID2, NT5C2, SLC41A2, EEF2, NBAS, AFDN, DSCAM

Decreased expression (100):
- TMSB10 (thymosin beta 10)
- VIM (vimentin)
- HSPA5 (heat shock protein family A (Hsp70) member 5)
- GAPDH (glyceraldehyde-3-phosphate dehydrogenase)
- S100A10 (S100 calcium binding protein A10)
- LMNA (lamin A/C)
- CSTB (cystatin B)
- S100A6 (S100 calcium binding protein A6)
- PTMA (prothymosin alpha)
- ADAMTS6 (ADAM metallopeptidase with thrombospondin type 1 motif 6)
- FTL (ferritin light chain)
- LDHA (lactate dehydrogenase A)
- HSP90B1 (heat shock protein 90 beta family member 1)
- RIGI (RNA sensor RIG-I)
- IFITM3 (interferon induced transmembrane protein 3)
- ABI3BP (ABI family member 3 binding protein)
- IFIT3 (interferon induced protein with tetratricopeptide repeats 3)
- VDAC1 (voltage dependent anion channel 1)
- TPT1 (tumor protein, translationally-controlled 1)
- CDH13 (cadherin 13)
- SAMD9 (sterile alpha motif domain containing 9)
- CAVIN1 (caveolae associated protein 1)
- CALM2 (calmodulin 2)
- TPM4 (tropomyosin 4)
- RPLP1 (ribosomal protein lateral stalk subunit P1)
- SLC38A1 (solute carrier family 38 member 1)
- CCND1 (cyclin D1)
- EIF1 (eukaryotic translation initiation factor 1)
- RPS24 (ribosomal protein S24)
- SCD (stearoyl-CoA desaturase)
- PKM (pyruvate kinase M1/2)
- IFIT2 (interferon induced protein with tetratricopeptide repeats 2)
- HSPB1 (heat shock protein family B (small) member 1)
- IRF2BP2 (interferon regulatory factor 2 binding protein 2)
- SEC61G (SEC61 translocon subunit gamma)
- S100A4 (S100 calcium binding protein A4)
- FN1 (fibronectin 1)
- RSAD2 (radical S-adenosyl methionine domain containing 2)
- RPL34 (ribosomal protein L34)
- IFITM1 (interferon induced transmembrane protein 1)
- RPL23 (ribosomal protein L23)
- DIRAS3 (DIRAS family GTPase 3)
- IFI16 (interferon gamma inducible protein 16)
- ABL2 (ABL proto-oncogene 2, non-receptor tyrosine kinase)
- BTG1 (BTG anti-proliferation factor 1)
- RPL35A (ribosomal protein L35a)
- FLT1 (fms related receptor tyrosine kinase 1)
- SLC25A36 (solute carrier family 25 member 36)
- DGKG (diacylglycerol kinase gamma)
- KCNQ5 (potassium voltage-gated channel subfamily Q member 5)
- RRBP1 (ribosome binding protein 1)
- HNRNPH1 (heterogeneous nuclear ribonucleoprotein H1)
- LOC112694756 (uncharaterized LOC112694756)
- ARF1 (ARF GTPase 1)
- MARCKS (myristoylated alanine rich protein kinase C substrate)
- SP100 (SP100 nuclear body protein)
- CALM1 (calmodulin 1)
- RPS5 (ribosomal protein S5)
- ISG15 (ISG15 ubiquitin like modifier)
- TAOK1 (TAO kinase 1)
- RPS19 (ribosomal protein S19)
- TAGLN2 (transgelin 2)
- GNAS (GNAS complex locus)
- RPL32 (ribosomal protein L32)
- ZC3HAV1 (zinc finger CCCH-type containing, antiviral 1)
- UBE2I (ubiquitin conjugating enzyme E2 I)
- H3-3B (H3.3 histone B)
- CACNA2D3 (calcium voltage-gated channel auxiliary subunit alpha2delta 3)
- CEP350 (centrosomal protein 350)
- ARL6IP1 (ARL6 interacting reticulophagy regulator 1)
- HDLBP (high density lipoprotein binding protein)
- TUBB (tubulin beta class I)
- LGALS1 (galectin 1)
- ASTN2 (astrotactin 2)
- S100A11 (S100 calcium binding protein A11)
- SH3BGRL3 (SH3 domain binding glutamate rich protein like 3)
- OASL (2'-5'-oligoadenylate synthetase like)
- AGPAT3 (1-acylglycerol-3-phosphate O-acyltransferase 3)
- RPL31 (ribosomal protein L31)
- RPL12 (ribosomal protein L12)
- TBCA (tubulin folding cofactor A)
- SORBS2 (sorbin and SH3 domain containing 2)
- GADD45A (growth arrest and DNA damage inducible alpha)
- KRT81 (keratin 81)
- LRRC17 (leucine rich repeat containing 17)
- ULK1 (unc-51 like autophagy activating kinase 1)
- TMEM158 (transmembrane protein 158)
- P4HA2 (prolyl 4-hydroxylase subunit alpha 2)
- RPS6KA2 (ribosomal protein S6 kinase A2)
- CYTH3 (cytohesin 3)
- CTSD (cathepsin D)
- IFIH1 (interferon induced with helicase C domain 1)
- RPL19 (ribosomal protein L19)
- NPR2 (natriuretic peptide receptor 2)
- YWHAE (tyrosine 3-monooxygenase/tryptophan 5-monooxygenase activation protein epsilon)
- IFI6 (interferon alpha inducible protein 6)
- CHCHD2 (coiled-coil-helix-coiled-coil-helix domain containing 2)
- PRSS23 (serine protease 23)
- OAZ1 (ornithine decarboxylase antizyme 1)
- VKORC1 (vitamin K epoxide reductase complex subunit 1)
